Organism: Homo sapiens
Source: Enrichr library LINCS L1000 Chem Pert
Set type: genes differentially expressed after treatment with a drug or compound
Resource: https://clue.io/

Up-regulated or higher (40):
AASS, AGL, AQP9, ARHGAP28, BMAL1, BRAP, CBLL1, CDC14B, CDH3, CDK10, COCH, COPS7B, CTRB2, CXCR5, DICER1, DMAC2, ECEL1, EI24, EPHA3, HUNK, ITCH, ITPKA, KCND3, KLHL35, LHCGR,
LMX1B, MBNL1, MICALL1, NFIB, NPAS2, NRG1, NUCB2, ODR4, PATJ, POU3F2, PPP1R7, TAF6, TBC1D1, UBR7, ZNF10

Down-regulated or lower (38):
ACKR4 ACSBG1 ALDOA ALOX5AP ATXN10 AXIN1 BCKDK CACNA1I CACNB1 CACTIN CASP2 CCDC33 CEP72 CHD7 CHRNG CIB2 CLEC1B CSPG4 CSTF1 DNAJC4 DNAJC9 ERG FAM53B FRMPD4 GAS2
HEBP1 HLF HLTF ILK LYRM1 NCK2 NFIL3 PDE4DIP PREPL PTPN13 REX1BD TIPARP WDR26

Gene list: CPC019 HCC515 6H-BRD-K33045404-10.0
